Gene list: AF-41-QY60_0.1uM
Species: Homo sapiens
Database: Harmonizome dataset NIBR DRUG-seq U2OS MoA Box Gene Expression Profiles
Description: Dose=0.1uM, Lomitapide, Microsomal Triglyceride Transfer Protein (MTTP) Inhibitors targeting MTTP (Novartis, 9853053)
Link: https://pubchem.ncbi.nlm.nih.gov/compound/9853053
Set type: drug perturbation
Association: gene-drug perturbation associations by differential expression of gene following drug perturbation
Measurement: gene expression by RNA-seq

Increased expression (19):
PHPT1, RPS27, APRT, RHOG, TRMT112, LGALS1, NDUFA11, PPDPF, TMEM258, COX8A, NDUFB10, BCL7C, RPS15, RPL37A, AP2S1, RPL41, POLR2L, SNRPB, PQBP1

Decreased expression (1):
ESS2
